# ZNF12

Organism: Homo sapiens
Source: CM4AI KOLF21J CRISPRi Gene Perturbation Atlas, Harmonizome

Up-regulated genes (214):
NHLRC1, SDR42E2, GFRAL, SMLR1, PRR23A, A1CF, CYSLTR1, MEPE, PLGRKT, GSTT4, ENTPD3, MCUB, COL22A1, TECTB, ZSCAN32, KRT13, SLC9A3, LCN12, ARL13A, IL17RA, HBG2, CGN, PODXL2, GCNT3, CLK2,
PADI6, C17orf114, ZFP62, CFHR3, TGFB2, C1orf105, IGF1R, RBMS2, ISM2, MGP, ELFN2, GIPC3, NIM1K, CACNA1S, CAPN11, DUSP29, AGO1, EMP1, CCDC190, EPHX1, DGKG, RIBC1, HMCN2, ZCCHC7, WNT9B,
CSNK2A3, IL1RN, SIRT3, PTCRA, CABCOCO1, C1orf232, ATOH1, TSC22D1, GCM2, VCX3A, NAGS, FOXD1, TEX48, TUBB8, POTEF, TMEM45B, SLC22A14, NINL, CDS2, DRD2, CSAG3, NPIPA3, NPHS2, FAM221B, OTOP1,
KLHL10, CST1, RHEX, LOC107986837, SGSM1, TTC22, KCNE1, LRMDA, MSX1, CAGE1, SMCO3, TTLL2, SRPX2, URB1, MDFIC, MC5R, CCDC9B, PEAR1, ZBP1, GH1, VCX3B, PAN2, STING1, NLRC4, HEPACAM,
SEL1L2, CIMIP4, KRT27, CD19, MSGN1, DQX1, DLK1, CERKL, TMC7, WWP2, ITGBL1, SERPINA11, KCNA2, ARMC12, CRYBA4, CCN4, KLHL35, CHRM1, ZNF763, OR2A5, C8orf89, SPAAR, ASB9, SPI1, NXNL1,
TREX2, TMEM179, GATA3, OTP, GPER1, NSUN4, RSPO1, HNF1B, GGT5, CD27, C1orf87, LMX1A, CHRD, REELD1, SIM2, SLC25A35, IL23R, SLITRK2, BNC1, GAB4, WNT16, C11orf91, NOTCH2NLB, CMPK2, LEKR1,
FAM228B, PROZ, KLHL6, BAHCC1, MS4A7, OR52A5, PDE6C, IRX1, FBXL4, NUTM2D, MAGEA12, TBXT, FGB, BTLA, FNDC9, ANXA2R, PTPN22, CBARP, TEKT1, PRRT1B, TSLIG3B, ELK1, C2orf72, CCDC78, TSPO2,
SHISA8, TPPP2, DCTPP1, GSK3A, ANGPT2, LEP, LRRC10B, SLC35F2, TLR7, ARL17B, PIK3R6, OR52A1, RLBP1, MAB21L2, KIRREL3, KLHL41, GLRX3, STAT2, CLEC4D, TMEM213, SPMAP1, PSAP, RAB7B, PMFBP1, H2AC19,
SYNE3, KCNC1, PLA1A, SPNS3, FNDC1, OR56A3, GAD2, ZNF705D, TMEM71, NUTM2F, ITGA8, IL22RA2, LRRN4, ADAM7
